Organism: Homo sapiens
Source: Enrichr library LINCS L1000 Chem Pert
Set type: genes differentially expressed after treatment with a drug or compound
Resource: https://clue.io/

Up-regulated or higher (96):
ACBD3, AK2, ALG12, AQP1, ARID4B, ASB4, ASPN, ATG9A, ATP5F1D, ATXN10, BCL6, BCR, BHLHE40, CA14, CACYBP, CALM3, CARMIL1, CASP6, CCDC106, CCDC15, CCHCR1, CCND2, CD24, CDC40, CDC45,
CERS4, CMAS, COL1A1, CREB3L1, CYBB, DCAF11, DDIT4, DLEC1, DYRK2, EPHA3, ERAP1, FAM131B, FTSJ1, GOLGA2, GSTM1, HDC, HLTF, HTR5A, HUNK, HUS1, IDH3A, INF2, INHBE, INO80B, INTS9,
ITIH4, KBTBD2, LSM14A, MARS1, MLNR, MOG, MTCL1, MVB12B, NCR1, NMT1, NOSIP, NPAS1, NPAS2, NR0B1, NR0B2, NR3C1, NTRK2, ODAD2, P2RY13, P2RY14, PHGDH, PLEKHH3, POLR1HASP, POLR2I, PRR14L,
PTMA, QKI, RAD50, RAD51C, RTN3, SH3BP5, SLC27A3, SPSB3, TBP, TIPARP, TRIM13, UTP14A, XPNPEP2, ZNF821, ZNF83, ZNF839, ZNF84, ZNF862, ZNRF4, ZP2, ZPBP

Down-regulated or lower (62):
EPRS1, PRSS23, DNAJC4, IKBKE, UTP25, ADAMTS2, CDKN2A, BRF2, ELK4, IGSF3, HSPA8, ELAVL1, ALMS1, COASY, CLN3, LINC01565, SOX11, DYNC1LI2, BLK, GJA4, IRF1, CAPN1, KDSR, CDC25B, SGF29,
RETREG2, UBE2L6, PPIG, FOXM1, POP4, FOXG1, GLP1R, ACTL7A, BABAM2, APEH, CLN5, CLOCK, CYP3A43, CLCA2, PTK2B, COL4A3, ACAA1, FN1, ATP6V1E1, DSP, ETV6, FLJ42627, CAPZB, DOK4, CHIC2,
BEND5, ATAD2, AP3S2, IREB2, CDC5L, SCAND1, GRN, AK2, BBS4, SKIC2, SMYD3, ATXN7L1

Gene set: CPC006 SNUC4 6H-su11652-10.0
